# CPC014 PC3 6H-v4877-10.0

Organism: Homo sapiens
Source: Enrichr library LINCS L1000 Chem Pert
Set type: genes differentially expressed after treatment with a drug or compound
Resource: https://clue.io/

Up-regulated or higher (194):
FGF6, ATXN10, AZIN1, ATP11A, GLP2R, EDA, ALDH18A1, CENPF, AK2, DGCR11, CAPN10, APOOL, HOPX, NR1H2, BAP1, FOXC2, AKR1B1, PTPRF, TAF1A, LRPAP1, UBQLN2, DNAAF2, FAM149B1, C1orf116, CCR9,
HNF4G, DYRK2, ATP5F1D, CHD8, CLN8, ARMC1, GCAT, XPO7, EHD1, TM9SF1, EHHADH, NABP1, EN2, IPO9, CCKBR, ODR4, GOLGA2, H4C4, TBXA2R, JPT2, EI24, FAM174C, AKAP8L, HDAC6, POLR1C,
NOS3, SMC1A, RASL12, CLDN7, INKA2, UGCG, FZD3, PSME4, TRIO, H2BC4, PNP, ADCYAP1, EPAS1, ELF5, BAHCC1, HUS1, KLHDC8A, NPM1, ERAP1, PAX8, PAIP1, GARRE1, ARHGAP35, DSTN, ICA1,
GNAT1, EPB41L2, HNRNPH3, EFCAB11, HUNK, APOE, RAD50, CNOT4, EZH2, ESR1, CCND2, DGKA, ARSD, ADRA2A, AMDHD2, SYK, CXCR4, TMEM106C, ATF1, UGGT1, DMP1, ADSL, ACTL8, GGA2, ITPR1,
DDX31, PHKB, DYSF, MCTP1, PAGR1, DDX18, COPZ2, TAX1BP1, SMNDC1, NPHP4, AURKA, RNF167, LOXL3, GRM5, GABRB3, REG1CP, PRCP, ATP2B1, BIN1, CALU, ADAMTS7, DDX17, CACNG4, SHB, CERS4,
P4HA2, TSKU, ATP2B3, IL1R1, RAB3GAP2, ATP2C1, EIF1AX, PGM5, GUF1, FRY, SRSF11, GYPA, TRIB3, NFIB, BCL7C, ANGPTL2, API5, COA1, HIGD1B, CRBN, HMGA2, ARHGAP33, DLEC1, LAP3, QKI,
CCL25, SPAG7, ARID5B, GZMA, CCDC59, KCNK1, PSMD9, HS2ST1, GATA4, EMC7, IFNA2, SZRD1, DDX28, C11orf71, DHRS7, AQP1, PSIP1, HACD3, CXCR5, GALNS, PWP1, LEPR, FGF13, ATP1A1, EHD2,
DCAF11, TRAPPC3, HOMER2, CSTF2T, LAMA2, NPAS2, ARL2BP, CDKN1C, ABCF2, UTP14A, ATPAF2, CETN1, CACNG5, ARHGEF17, EN1, CEP104, FBXL12, KDM4A, GPR107

Down-regulated or lower (117):
ABCC5 ABHD2 ACAA1 ADO ADRA1A AHNAK AK2 AKAP13 AMZ2 APBA1 ASB4 ASB8 ATP11B B3GALT1 BBS4 BGN BIRC2 BSCL2 BTF3P11 BUB1 C12orf43 C2orf68 C2orf72 CABP5 CACTIN
CAPZA2 CASC3 CCND1 CD86 CD8A CDC25C CDK1 CES1P1 CHD3 CLASP2 CLCN4 CNPPD1 COG7 COL18A1 COL8A1 COLGALT2 COPB2 CRISP3 CRK CRTC3 CRY2 CTSE DBR1 DKC1 DLK2
DNAJB1 DOC2B DSP DTNB EED EFR3B ELK4 ELP4 EPS8L2 ERAL1 ESR1 EVA1B FBLN2 FBXL6 FKBP1A FRMPD1 FRS2 GABRR2 GART GDI2 GPR88 GPX1 GSDME GTF2H3 GTF3A
HDLBP HEBP1 HEPH HLF HLTF HMG20B HMGN5 HNRNPH2 HSD17B12 IGSF3 IL17RC INSL6 ITCH ITGB3 KANSL1L KAZALD1 KPNB1 LHX2 LINC01565 MAPKAPK2 MELK NALF2 NGRN PAPPA2 PSMC6
RAB21 RETREG2 RFX5 RPL39L RUVBL1 SBSPON SPINK2 STAT3 STAT5B TGM1 TGM2 TRIM2 USP14 VCAN XK ZNF287 ZNF451
